Organism: Rattus norvegicus
Source: Enrichr library DrugMatrix
Set type: genes differentially expressed in rat or human cells and tissues after a compound
Resource: https://ntp.niehs.nih.gov/drugmatrix/

Up-regulated or higher (284):
Fnbp4, Kcna2, Cops2, Hand1, Cma1, Oser1, Pkd2, Chd4, Cd48, Tpm2, Tuba1b, Syvn1, Mpst, Sctr, Mrfap1, Ctbp1, Prdx2, Dnmt1, Ptgds, Spon2, Tmed9, Ifngr1, Prkar2b, Alox15, Adora3,
Mag, Nptxr, Vwf, Ppif, Stmn1, Jtb, Med1, Katnbl1, Clta, Pdlim1, Cep85, LOC100910973, Clcn1, Slk, Cfl1, Dek, Npy, Pola2, Pilrb2l2, Orm1, Tk1, Snrpel1, Cib1, Smad5, Vdac3,
Il2rg, Rpl10a, Pld2, Pcmtd2, Atp5mc2, Rb1, Ptp4a3, Utp3, Chd3, Pts, Mcpt1, Mgst1, Oas1k, Stk10, Fhl1, Dapk1, Myl11, Zranb2, Msl2, Mgat1, Slc4a1, Rho, Mybpc2, Atp2b1, Fgl2,
Kmt2b, Tpm4, Fem1b, P2rx2, Irf9, Ppp1cc, Kcnn4, Ucp2, Vipr1, Fam174a, Cd53, Psmd2, Gypc, Cs, Glul, Mrps5, Mtarc2, Fam111a, F5, Dstn, Capn15, Cnp, Rpl6, Rpl35a, Ddx42,
Trak2, Arih1, Hmga2, Cox18, Glod5, Tp53, Ap2m1, Rps19, Polr2f, Alox5ap, Ccng1, Ibsp, Sdhd, Slurp1, Cd40, Map2k5, Shmt2, Serpini2, Pcna, Tsc22d4, Ankib1, Tfrc, Kti12, Rnasel, Inhbe,
Cavin2, Calm2, Asic3, Pklr, Src, Lsm5, Slpi, Foxn3, Foxa3, Stmp1, Zfp469, Rere, Sec31a, Pabir1, Hrg, Rpl29, Psme2, Jagn1, Itpa, Araf, Tln1, Cdc42ep3, Asxl1, Mmp14, Fkbp1a,
Men1, Slu7, Asns, Rbm10, Rpl10, Banf1, Ppp4r3a, Dusp7, Hmgb2, Runx1, Fancd2, Gatad2b, Baat, Vps72, Sptbn1, Prpsap2, Cxcl12, Hmbs, Cpeb4, Tnni2, Pip5k1c, Phf2, Rai14, Ctse, Gsta2,
Nxt1, Memo1, Ttyh3, Ece1, Cdip1, Gabarap, Cdk11bl1, Nlgn2, Scn4a, Fcmr, Farsb, Urod, Rab29, Cox5a, Vim, Ywhah, Ldhal1, S100b, Kcnj5, Rheb, Uqcrh, Rps15, Chst10, Alpk3, Rpia,
Gipc1, Ca2, Galnt2, Cdkn1b, Lyz2, Lage3, Ube2j2, Dot1l, Diaph1, Mmp2, LOC120101643, Faap24, Psme1, Hk1, Fth1, Smox, Wdr13, Tollip, Ccr5, Stat2, Isca2, Tpcn1, Ybx3, Sparcl1, Acta1,
Popdc2, Gas2l1, Bex3, Adra1b, Ctss, Arpp21, Mif, Igfbp5, Vps51, Pcsk7, Tacr1, Ppm1f, B3GNT1, Rrp7a, Lig4, Ndufb8, Arf5, Srsf11, Otud4, H2az2, Kcnt1, Rps17, Hdac1, Mfn2, Son,
Tnf, Gstp1, Incenp, Pcyt1a, Zfp422, Cdkn2c, Mvk, Gldc, Ywhag, Papss1, Mutyh, Sars1, Flna, Bri3, Lgals1, Rps7-ps20, Akr1a1, Rps3a, Rack1, Lypla2, Septin5, Cyp1b1, Ndufa3, Bst1, Blk,
Rbm3, Cbll1, Rps8, Rbpms2, Ypel4, C1qc, Ghdc, Lgals3, Atp5mf

Down-regulated or lower (316):
Abcb10, Abcf1, Abt1, Abtb1, Acad8, Acp5, Acsl4, Acta2, Actl6a, Acyp1, Adgre5, Adora1, Adprs, Akt1, Alas2, Amfr, Anapc11, Anapc5, Ankrd13a, Anp32e, Anxa1, Ap1s2, Arhgap11a, Arhgdib, Arl2bp,
Arpc1a, Atg101, Atp5f1c, Atp5mc3, Atp6ap2, Atp6v1a, Atp6v1c1, Atp6v1h, Axin1, Baz1b, Bcas2, Bckdhb, Bloc1s2, Blzf1, Bnip3l, Bola1, Bpgm, Brpf1, Btf3, C1h11orf58, Calm3, Card19, Ccdc47, Ccdc59, Ccl6,
Ccni, Cd63, Cd74, Cdc42, Cdc50a, Cdr2, Cdv3l1, Cenpt, Chordc1, Ciao2a, Clk4, Cln6, Cnn2, Cnot8, Col1a1, Col5a1, Col6a3, Commd8, Copb2, Cops6, Cops9, Cotl1, Cox7a2l, Cpne3, Creg1,
Creld2, Csde1, Cstb, Cul3, Dennd5a, Dhrs1, Dhrs11, Dnajc15, Dnajc9, Dohh, Dpp7, Dusp11, Dusp2, Eef1b2, Eef1g, Eif4a1, Eif5, Emb, Emc10, Emg1, Etf1, Exosc7, Fam76a, Fam89b, Fam98a,
Fbl, Fbxo7, Fbxo9, Fcna, Fcnb, Fkbp11, Furin, G0s2, Gadd45a, Gata1, Gbe1, Gda, Gdi2, Ggh, Gja1, Gnb1, Gpc1, Gpcpd1, Gpnmb, Grik5, Grk2, Gusb, H2ax, Hmgb1, Hmgn1,
Hnrnpf, Hnrnpk, Hopx, Hp, Hprt1, Hs1bp3, Hspa5, Hspa8, Hspe1, Hypk, Ifit1, Ifrd1, Il16, Ints14, Ivd, Jchain, Kars1, Kel, Kifc1, Lamtor2, Larp4b, Larp7, Lcn2, Lcp1, Ldha,
Lig1, LOC100912041, LOC120102456, LOC366772, LOC682398, LOC685548, Lrba, Lrg1, Lrpap1, Lsp1, Macroh2a1, Maf1, Mcm4, Mier1, Minpp1, Mkrn1, Mmp9, Mpnd, Mpp1, Mrpl28, Mrps23, Msrb1, Myadm, Myh9, Nap1l4,
Ndufa5, Ndufb11, Cbfb, Nkg7, Nme1, Nme2, Npm1, Nsun2, Nudt21, Nudt4, Ostf1, Pacc1, Pan3, Pcbp1, Pcolce, Pdia3, Pfdn5, Pgap6, Pgls, Pglyrp1, Phb2, Plac8, Plbd1, Plcl2, Plod2,
Pnrc1, Pole4, Ppa1, Ppp1ca, Prcc, Prdx1, Prex1, Prg2, Prkd3, Prpf38b, Prph, Prr13, Prr14, Psma4, Psmb3, Psmc2, Psmd4, Psmd6, Ptafr, Ptpn18, Ptpn6, Pttg1ip, Puf60, Rab27a, Rab6a,
Ran, Rassf5, Rbbp7, Rbm17, Rbm39, Rcn3, Rfc1, RGD1561181, RGD1563521, Rhog, Rnaset2, Rnf10, Rpl12, Rpl23, Rpl32, Rpl39, Rps10, Rps11, Rps20, Rps6, Rrm1, Rsad2, S100a4, S100a9, Samm50,
Scoc, Sdf2l1, Sdf4, Sec22b, Septin9, Serbp1, Serf2, Sf3b2, Sf3b3, Sft2d1, Shisa5, Sike1, Skap2, Slc16a1, Slc40a1, Slc7a9, Smap2, Smc3, Snapc2, Snw1, Sod1, Sparc, Spc24, Spcs3, Spp1,
Srgn, Stk38, Sub1, Taldo1, Tardbp, Tbca, Tes, Tfam, Tmcc2, Tmem14c, Tmem183a, Tmod3, Tmpo, Tnc, Tprg1l, Tpt1, Trim28, Trir, Ttn, Tubb4b, Tubb5, Txn1, Txnip, Tyrobp, Uba2,
Ube2z, Ubqln1, Ubqln4, Uhrf2, Unc93b1, Use1, Usp32, Vsir, Wbp2, Wdr1, Xpo7, Ypel3, Ythdf1, Zfand6, Zfp36l2, Zup1

Gene list: Catechol-40 mg/kg in Saline-Rat-Bone marrow-3d
